# VPS28

Organism: Homo sapiens
Source: CM4AI KOLF21J CRISPRi Gene Perturbation Atlas, Harmonizome

Up-regulated genes (352):
A2M, ABCB5, ABCG8, ACOXL, ADCY6, ADGRD2, ADPRH, ADRA1D, ALCAM, ANAPC2, ANKRD54, ANKRD63, APC, APOA1, APOBEC3H, ARF3, ARGFX, ARHGAP39, ARRDC4, ASMT, ASNS, AURKC, AXIN1, AZIN2, B4GALNT1,
B9D2, BIK, BOLA3, BOLL, BTBD1, C11orf42, C11orf98, C19orf67, C3orf52, CACNB3, CAMTA2, CAPSL, CASP7, CATSPERT, CCDC13, CCDC142, CCDC194, CCDC33, CCL2, CCR10, CD27, CD300A, CD320, CD36, CD37,
CD52, CD72, CDCP2, CDX4, CEBPA, CEP295, CFAP144, CFAP157, CHMP6, CIART, CLEC20A, CLEC4G, CLIC6, CLIP2, CLIP3, CLPSL1, CNR1, COL1A2, COL7A1, COX7A1, CR1, CRACR2A, CRHR1, CRTAC1, CRYGS,
CST1, CST7, CTF1, CXCL3, CYFIP2, CYP2B6, CYP2C8, CYP2U1, DARS1, DCBLD1, DECR1, DEPDC7, DHX58, DMAC2, DNAH8, DNASE2, DNER, DUSP6, EDDM3A, EFEMP2, EFR3B, EIPR1, ELOVL2, EML3, ENOX1,
EOLA1, EPAS1, EPHA1, EPHA5, EPHB2, ERVFRD-1, F13A1, F7, FAM120C, FAM151B, FAM240C, FBXL16, FBXO24, FBXO31, FBXO40, FBXO43, FGF22, FNTA, FOXL2, FOXO4, FRMPD3, GABRP, GHDC, GLIPR1L2, GLYATL1,
GMEB2, GNMT, GPR87, GREB1L, GRK1, GRK3, GSR, GTF2IRD2, GYS2, HAL, HAUS3, HECA, HIPK4, HIRA, HIVEP3, HLA-DPB1, HPDL, HPSE, HS3ST1, HSD11B1, HTR1A, HYDIN, IDUA, IER5L, IFIT1,
IFIT1B, IGFL3, IL11, IMPG2, ING5, INO80, IQSEC1, IRF8, ITGB8, IZUMO2, JDP2, KBTBD12, KCNH4, KCNJ6, KCNK13, KLHDC8B, LAMB3, LDHC, LIMS1, LIMS2, LINC02798, LMNTD2, LMTK2, LOC124900192, LOX,
LRP10, LRRC75A, LRRC75B, LRRTM4, LY6G5C, MAN2B2, MAP7D2, MAPKBP1, MARCHF2, MARCHF7, MAT2A, MBOAT1, MEIOB, MFSD2B, MINAR1, MIPEP, MIS12, MMRN2, MRAP, MROH7, MROH8, MTMR3, MTMR9, MYBL2, MYMX,
MYORG, NAA40, NAALADL1, NAP1L2, NBPF15, NCAN, NDNF, NDUFS6, NEFH, NFE2, NINJ2, NISCH, NKX2-6, NLRP10, NOXRED1, NPIPA9, NRK, NSMCE1, NT5C, NTRK1, NUDT8, OLFML1, OR2A14, OR3A2, OR4D1,
OR56A1, OR6A2, P2RX1, P2RY14, PABPC5, PAMR1, PAQR7, PATE4, PBXIP1, PCDH9, PCDHB15, PCDHGA7, PDGFRL, PDZD9, PGBD1, PGM1, PIGH, PIK3IP1, PIP4P2, PKLR, PKNOX2, PLA2G10, PLAC8, PLAT, PLCL1,
POLE, POM121L2, POU3F2, PPRC1, PRPF3, PRSS3, PTPRN, PWWP3B, RAB7B, RAB9B, RABGGTA, RAD54B, RASGRP3, RDH12, RELCH, RELT, RFPL2, RGN, RIT2, RNASEL, RNF145, RP2, RPP14, RTL8A, RWDD3,
S1PR5, SARDH, SBK2, SBSPON, SCAF8, SEC61A2, SEPTIN3, SERPINA5, SERTAD4, SFRP5, SGCZ, SHISA9, SIRPA, SKIDA1, SLC10A4, SLC22A9, SLC25A18, SLC26A7, SLC30A9, SLC35B2, SLC39A10, SLC39A13, SLC3A1, SLC45A1, SLC66A1,
SLC71A2, SNAI1, SNAP25, SNAP91, SPAAR, SPACA9, SPATA24, SPATA3, SPATA45, SPINK1, SPSB1, TAPBPL, TASOR, TCEA3, TCF24, TDRP, TEP1, TGM6, TMBIM1, TMED6, TMEM229A, TMEM35B, TMEM86B, TMEM88, TP53BP1,
TP53INP2, TRIM11, TSGA10IP, TSKS, TTLL10, ULBP3, UNC93A, UTS2, VSIG1, VSTM5, WDR49, WFDC10B, ZAN, ZCWPW1, ZNF181, ZNF225, ZNF230, ZNF276, ZNF365, ZNF501, ZNF547, ZNF575, ZNF582, ZNF597, ZNF599,
ZNF862, ZSCAN22
